Gene set: PDGFRB knockdown 96h HEPG2
Species: Homo sapiens
Database: Enrichr library L1000 Kinase and GPCR Perturbations
Set type: genes differentially expressed after knockdown, knockout, mutation or overexpression of the named gene
Resource: https://clue.io/

Up-regulated or higher (300):
CLOCK, PCDHA5, HTR4, GPR32, TNR, RDH8, MILR1, BTG4, KIF17, PHF3, LOC100507164, COPS2, ZMYM5, MCF2, KCNK1, C3orf18, NRP2, LLPH, OR7E156P, IFNA2, RPL7A, MAP2K5, ZNF549, SLC5A4, IL23A,
RPS10, PSG1, PICK1, RXRB, FKTN, SLC4A3, GDF11, P2RX6, UBE3A, ACHE, DRD3, HMGN5, FAF2, KIAA1654, FLJ20712, PHIP, SLC25A14, MAP3K13, PHOX2A, TMLHE, SCARB1, RPL41, PRY, TBCD, RFX3,
RPS14, SCN10A, PRPS1L1, GGCX, VRK3, CHRNA4, ERN1, XCR1, DNAJB14, GPC1, STK10, FARP2, GON4L, PCDHGA1, AP4E1, COL3A1, ATF7, NKRF, TULP1, PDHA1, SLC7A4, GRIK4, PDGFB, PPP2R2B, TEX13A,
MED20, ZNF345, H2AC15, GADD45GIP1, FAIM2, GUCY1A2, PPIA, ADGRV1, PARD6B, CROCCP3, RPL18, SYMPK, FKBP4, ADCY9, RNF44, PRKACA, HCN4, LDLR, CNOT2, DISC1, LOC100130331, GPR157, CACNA1G, TGFBR1, NUP54,
ULK4, NGFR, TPM1, AZGP1P1, TBKBP1, DDN, KCTD3, COL19A1, EYA3, TP53I11, CHRNB4, LZTS1, ATRN, TCP10L3, ADAM5, RPL21, SLC7A5, ARHGAP26, LOC729799, CHRNA6, S1PR5, TAS2R3, MYF6, RAX, PRPS1,
ARHGEF10, RPS18, MC2R, UBR2, EPHA5, RAB6B, PSME3IP1, ECSIT, ARHGAP28, ACKR5, FBXO22, ACSBG2, ATP8B3, ZNF614, ABHD8, ZNHIT1, ZKSCAN8, KCNH1, C8ORF60, CD209, PDE12, ZNF550, LOC647070, LOC100130741, MUSK,
ZNF343, DOC2A, TBC1D22A, ATP4A, MS4A4A, LYRM9, IDUA, DLGAP2, BMP10, MED14, TACR2, RPS16, ZNF7, WHRN, SLC5A7, ACSL6, CORT, NUP42, ZBTB7A, BNC1, MC3R, VPS11, NOS1, CHST10, IQCE,
ME1, NPHP4, RNF113A, MED31, TRBV10-2, EDA, SRSF11, IFNA6, ADRB3, PPP1R2C, KRT38, KIF26B, SYF2, RPS4X, ADGRB3, FOXD2, PHKG1, RRAGB, SYN3, NOX3, CACNA1E, LOC257152, HTR7P1, ARMCX4, ZNF79,
FBXO38, EEF1A1, SUGP1, ETV3, KCNG1, CLDN9, OR3A2, FN3K, ASIP, UCP3, ACKR2, KIF25-AS1, ITGAX, SPAG11A, PSG7, SH2D3C, KISS1, SPACA9, POLH, GBX1, OR2C1, FPR3, TSEN2, NPY6RP, PACS1,
HS3ST3B1, GIP, PLA2G2F, ZNF132, CACNB2, PPP1R3A, GPR137, URB1, HOXA6, SLC25A42, IL12B, KIAA0408, PMS2P4, RPL32, KLHL35, CACNB1, CYP11A1, SGCD, NR4A1, MYL9, PIWIL2, LATS1, CTAG2, PTGIR, RUNX2,
TRADD, PPARD, RPL23A, SPAM1, OR7E24, LIMS3, ZNF688, ALX3, VPS13B, GRM7, IBTK, ARMC9, DLGAP1, PCYT1B, MECP2, SIX6, HIVEP3, MTNR1A, RPS12, GUCY2D, LPAR1, HCRTR1, DNM2, CDK10, ALOXE3,
AP2A2, ZNF749, KRT84, ANP32CP, MEGF8, SIRT4, VPS39, SBF1, ZNF225, KIR3DX1, ADAM22, RPL9, CYP2C18, VPS45, RBMY2FP, RPRM, HDAC6, HEXA-AS1, KLHL22, ARSF, CDKL5, KIR2DS4, HSD3B1, ZNF175, LENEP

Down-regulated or lower (300):
QTRT2, LPAL2, FUT5, IPO8, SLC38A12, BUB3, XBP1, SRRD, SLC30A1, PGR, ABI1, PLAC1, OR7C2, FOXN1, HMGB3P1, NTSR1, RTEL1, NDUFAF5, HNRNPM, STMN1, UCP1, CELSR3, YIF1B, MAPK1IP1L, PKMYT1,
KRT3, ZC3H14, SLC24A1, SLC25A10, DNAH2, SRSF2, SMAD4, PART1, FCN2, SIGLEC8, GUCA1B, PLIN1, GRAP2, OXT, C6orf47, TAOK1, SHBG, NSMCE4A, SLC66A2, ATP6V0B, NOL9, IGSF1, TRAV8-3, UAP1L1, CASP2,
CHD7, GDF15, ZNF107, MAP4K2, SMARCC1, FOXJ3, FAM76A, BUB1, PLAA, E2F4, SHPK, PCNP, UBA6, WNT8B, SEC31B, TCF3, NUP188, COA7, PRKAR2A, CPS1-IT1, NISCH, MBD3, HLA-DOA, ZIC4, ZBTB14,
LFNG, H2BC3, PATZ1, KCTD9, DAP, MSRB1, OPRD1, H2BC15, CHMP2B, EFCAB11, ARPC4, COLQ, PSMG1, SNTB2, BCAS2, TOR3A, FRMD8, SDHAP1, RPS20, MED8, PTPRS, MTCH2, PSKH1, PER2, TMSB10,
KAZN, H3-4, CSTF1, BORCS6, GEMIN4, THOC5, WDR62, FSTL4, DOC2B, NRF1, HDGF, SCIN, PGGT1B, MINK1, GIPR, QPCTL, ARK2N, THBS1, RAB7A, TOE1, SHMT1, H2BC12, TUSC2, DUSP12, NAA80,
DPF1, MANBA, SNTG2, CASR, KLHL18, DDO, TLE6, STIL, RIN1, CRYBA4, OR1F2P, VAT1, CCDC85B, KPNA3, LCAT, H2AX, SIAH2, TMEM11, CLCNKB, SSH3, EIF2D, EXOG, VPS26C, KIAA1661, ZNF506,
DCAF17, EXOSC2, MAPK4, TBC1D29P, SACK1E, CISD1, DELE1, CRYAA, CASP9, ATAD3A, OR7A10, TPM4, PTPRG, ATP5F1A, SOX3, NAGLU, ATP6V1D, APEX1, FUT3, E2F1, IDH1, PLOD3, LOC440792, C13ORF41, IPPK,
SPHK2, HAUS5, ELAVL3, TMEM50A, NCAPG2, BACH1, SMOX, TOMM70, PRKD2, PFN1, MPHOSPH10, RCE1, CETP, LRAT, KSR1, SLC25A22, PISD, DHTKD1, ALKBH4, GPATCH4, SSTR5, LOC100134713, CLDN6, TEX261, WDR43,
MTNAP1, PRPF39, ERC2-IT1, EMSY, ARHGAP45, THOC7, RPS27A, TEDC2, NCLN, MRPL3, TRIM10, NPHS1, SRSF3, COLGALT1, CACNG5, SARDH, RAD54L2, RPS6, CCIN, DDX28, MLXIPL, ELK4, DNAJB12, SLC22A2, ABHD5,
TGM3, HR, PCNA, NUP210, CCT5, SIX5, RBL1, NOP56, REST, POLR2D, ATP13A2, ATP13A3, PGP, SS18L2, SCTR, AAR2, HNF1A, M6PR, TOP3A, FLOT2, ANP32A, MAT2A, SNX29P2, SLC22A6, CENPO,
SYNJ2, MKRN3, ZNF384, RAN, RPL34, RPN1, NT5DC3, CCDC9, ERCC6L, MTA2, NOL6, NUP93, WASHC5, ZFP64, DCAF11, GNAS, RECQL5, AGO1, UMPS, SEMA6B, EFNA4, NFX1, NCBP1, SLC12A3, HMHB1,
RIF1, ZNF639, PLCG1, ZNF202, HOXB3, MYC, PNO1, TTC27, TTLL5, TIMCC, DNAJC16, NKX6-1, VPS9D1, NUP85, TXNL4A, PSMB6, TRGV5, ICMT, AGAP2, THEM6, QARS, TLCD3A, PPP2R1B, MLLT10, POLR3E
